Gene list: CPC004 HCC515 24H-carvedilol-10.0
Species: Homo sapiens
Database: Enrichr library LINCS L1000 Chem Pert
Set type: genes differentially expressed after treatment with a drug or compound
Resource: https://clue.io/

Up-regulated or higher (104):
- POLR2I (RNA polymerase II subunit I)
- SRCAP (Snf2 related CREBBP activator protein)
- MEAK7 (MTOR associated protein MEAK7)
- UBR7 (ubiquitin protein ligase E3 component n-recognin 7)
- KARS1 (lysyl-tRNA synthetase 1)
- ZNHIT6 (zinc finger HIT-type containing 6)
- DNMT1 (DNA methyltransferase 1)
- SOS2 (SOS Ras/Rho guanine nucleotide exchange factor 2)
- ZWILCH (zwilch kinetochore protein)
- ITGA2B (integrin subunit alpha 2b)
- TAFAZZIN (tafazzin, phospholipid-lysophospholipid transacylase)
- ZSCAN5A (zinc finger and SCAN domain containing 5A)
- CEP76 (centrosomal protein 76)
- BAG3 (BAG cochaperone 3)
- CPSF4 (cleavage and polyadenylation specific factor 4)
- ITGB1BP1 (integrin subunit beta 1 binding protein 1)
- APOOL (apolipoprotein O like)
- GNAI3 (G protein subunit alpha i3)
- IDUA (alpha-L-iduronidase)
- ZBTB24 (zinc finger and BTB domain containing 24)
- DBI (diazepam binding inhibitor, acyl-CoA binding protein)
- ATP2B3 (ATPase plasma membrane Ca2+ transporting 3)
- PEBP1 (phosphatidylethanolamine binding protein 1)
- DYSF (dysferlin)
- TBC1D1 (TBC1 domain family member 1)
- NPR2 (natriuretic peptide receptor 2)
- HUS1 (HUS1 checkpoint clamp component)
- CCL8 (C-C motif chemokine ligand 8)
- ZNHIT2 (zinc finger HIT-type containing 2)
- RBPMS (RNA binding protein, mRNA processing factor)
- INF2 (inverted formin 2)
- DECR2 (2,4-dienoyl-CoA reductase 2)
- H2BC4 (H2B clustered histone 4)
- CRYGB (crystallin gamma B)
- LAMP2 (lysosome associated membrane protein 2)
- OSM (oncostatin M)
- NSDHL (NAD(P) dependent 3-beta-hydroxysteroid dehydrogenase NSDHL)
- CCDC30 (coiled-coil domain containing 30)
- KIR3DL1 (killer cell immunoglobulin like receptor, three Ig domains and long cytoplasmic tail 1)
- NCR1 (natural cytotoxicity triggering receptor 1)
- SNHG20 (small nucleolar RNA host gene 20)
- STUM (stum, mechanosensory transduction mediator homolog)
- PSORS1C2 (psoriasis susceptibility 1 candidate 2)
- MAPK1IP1L (mitogen-activated protein kinase 1 interacting protein 1 like)
- ZWINT (ZW10 interacting kinetochore protein)
- AHCY (adenosylhomocysteinase)
- C1QA (complement C1q A chain)
- PLA2G2E (phospholipase A2 group IIE)
- KAZN (kazrin, periplakin interacting protein)
- ZNF407 (zinc finger protein 407)
- KLHL35 (kelch like family member 35)
- HUNK (hormonally up-regulated Neu-associated kinase)
- HTR5A (5-hydroxytryptamine receptor 5A)
- PNP (purine nucleoside phosphorylase)
- TAPBPL (TAP binding protein like)
- LY75 (lymphocyte antigen 75)
- NPR1 (natriuretic peptide receptor 1)
- ST8SIA2 (ST8 alpha-N-acetyl-neuraminide alpha-2,8-sialyltransferase 2)
- ZNHIT3 (zinc finger HIT-type containing 3)
- TXNRD1 (thioredoxin reductase 1)
- IPO7 (importin 7)
- ZNF787 (zinc finger protein 787)
- NRXN2 (neurexin 2)
- NPRL3 (NPR3 like, GATOR1 complex subunit)
- NOTCH1 (notch receptor 1)
- POU4F3 (POU class 4 homeobox 3)
- ITGA2 (integrin subunit alpha 2)
- IPO9 (importin 9)
- ZNF79 (zinc finger protein 79)
- GMFB (glia maturation factor beta)
- MARS1 (methionyl-tRNA synthetase 1)
- CAPN10 (calpain 10)
- ZSCAN2 (zinc finger and SCAN domain containing 2)
- CCND2 (cyclin D2)
- EI24 (EI24 autophagy associated transmembrane protein)
- ZSWIM1 (zinc finger SWIM-type containing 1)
- OR10J1 (olfactory receptor family 10 subfamily J member 1)
- KLHL27 (kelch like family member 27)
- APMAP (adipocyte plasma membrane associated protein)
- ABHD6 (abhydrolase domain containing 6, acylglycerol lipase)
- DLD (dihydrolipoamide dehydrogenase)
- PLCE1 (phospholipase C epsilon 1)
- IPPK (inositol-pentakisphosphate 2-kinase)
- RGS9 (regulator of G protein signaling 9)
- TAF1A (TATA-box binding protein associated factor, RNA polymerase I subunit A)
- PPP2R5D (protein phosphatase 2 regulatory subunit B'delta)
- C1QB (complement C1q B chain)
- CFLAR (CASP8 and FADD like apoptosis regulator)
- CPD (carboxypeptidase D)
- ORC1 (origin recognition complex subunit 1)
- DVL1 (dishevelled segment polarity protein 1)
- PRPF18 (pre-mRNA processing factor 18)
- TCTN1 (tectonic family member 1)
- PIGH (phosphatidylinositol glycan anchor biosynthesis class H)
- NR3C1 (nuclear receptor subfamily 3 group C member 1)
- MAN2B1 (mannosidase alpha class 2B member 1)
- PAX4 (paired box 4)
- INTS9 (integrator complex subunit 9)
- KTN1 (kinectin 1)
- ZNF783 (zinc finger protein 783)
- RAD50 (RAD50 double strand break repair protein)
- YME1L1 (YME1 like 1 ATPase)
- IGHM (immunoglobulin heavy constant mu)
- KCNK5 (potassium two pore domain channel subfamily K member 5)

Down-regulated or lower (59):
ABCG1, ABHD5, ACSBG1, AKR1C1, ANKRD12, ANXA11, AP1M2, AP3S2, APRT, ARFRP1, ARHGAP35, ARL3, ATF7IP, ATP2C1, BABAM2, BARX2, CACNA1I, CACNB1, CALCB, CAPN1, CAPNS1, CAPRIN1, CCDC33, CD47, CD81,
CLDN7, CLN3, CREBBP, CYP2A6, CYTL1, DNAAF2, EHD1, EID1, EP300, EXO5, FAM163A, GAPDH, GATA3, GNA15, GOLGB1, GOLM1, GRAMD1C, GREM2, HCN2, HDGFL3, HSD17B12, IGFBP2, NET1, OPLAH, PPIG,
PPP1R17, PSMA7, RASGRF1, RETREG2, SMAD3, SOX4, TMEM109, YJU2, ZNF148
